# LJP009 HA1E 24H-GSK-1059615-10

Organism: Homo sapiens
Source: Enrichr library LINCS L1000 Chem Pert
Set type: genes differentially expressed after treatment with a drug or compound
Resource: https://clue.io/

Up-regulated or higher (50):
- ANP32B (acidic nuclear phosphoprotein 32 family member B)
- ARAP2 (ArfGAP with RhoGAP domain, ankyrin repeat and PH domain 2)
- ARHGEF2 (Rho/Rac guanine nucleotide exchange factor 2)
- ATF4 (activating transcription factor 4)
- ATP9A (ATPase phospholipid transporting 9A)
- BPI (bactericidal permeability increasing protein)
- CD55 (CD55 molecule (Cromer blood group))
- CDK19 (cyclin dependent kinase 19)
- CPS1 (carbamoyl-phosphate synthase 1)
- CPT1A (carnitine palmitoyltransferase 1A)
- CSNK1E (casein kinase 1 epsilon)
- DEPP1 (DEPP autophagy regulator 1)
- DUSP6 (dual specificity phosphatase 6)
- EGR1 (early growth response 1)
- EIF4B (eukaryotic translation initiation factor 4B)
- EIF5 (eukaryotic translation initiation factor 5)
- ELK3 (ETS transcription factor ELK3)
- FOXG1 (forkhead box G1)
- GGA1 (golgi associated, gamma adaptin ear containing, ARF binding protein 1)
- HDAC6 (histone deacetylase 6)
- HLA-DPA1 (major histocompatibility complex, class II, DP alpha 1)
- HMOX1 (heme oxygenase 1)
- HTATIP2 (HIV-1 Tat interactive protein 2)
- IDS (iduronate 2-sulfatase)
- KDSR (3-ketodihydrosphingosine reductase)
- MAFB (MAF bZIP transcription factor B)
- MAPKAPK3 (MAPK activated protein kinase 3)
- MARCKS (myristoylated alanine rich protein kinase C substrate)
- MGAT4B (alpha-1,3-mannosyl-glycoprotein 4-beta-N-acetylglucosaminyltransferase B)
- MMP9 (matrix metallopeptidase 9)
- MTA1 (metastasis associated 1)
- P4HTM (prolyl 4-hydroxylase, transmembrane)
- PCGF2 (polycomb group ring finger 2)
- PLPP2 (phospholipid phosphatase 2)
- PLXNC1 (plexin C1)
- PPFIBP2 (PPFIB scaffold protein 2)
- RALGDS (ral guanine nucleotide dissociation stimulator)
- RIN3 (Ras and Rab interactor 3)
- RPS11 (ribosomal protein S11)
- SAT1 (spermidine/spermine N1-acetyltransferase 1)
- SFRP4 (secreted frizzled related protein 4)
- SLC6A15 (solute carrier family 6 member 15)
- SNHG32 (small nucleolar RNA host gene 32)
- SPRED2 (sprouty related EVH1 domain containing 2)
- SQSTM1 (sequestosome 1)
- STX1A (syntaxin 1A)
- TEX10 (testis expressed 10)
- VAT1 (vesicle amine transport 1)
- WDTC1 (WD and tetratricopeptide repeats 1)
- XIST (X inactive specific transcript)

Down-regulated or lower (130):
ACAT2, ACTG2, ADAMTS1, AK4, ALDH3A1, ALG13, AQP3, ATF3, ATP1B1, AUTS2, BNIP3, C3, CALB1, CAP2, CAV1, CCL2, CCL20, CCNA2, CD47, CD58, CELF2, CETN2, CFB, CFD, CHAC1,
CLIC3, CNN1, CRYAB, CSRP2, CXCL1, CXCL14, CYCS, DBI, DDX3Y, DES, DHCR24, DLD, DLK1, EGLN3, EMP2, FABP5, FABP7, FCER1A, FHL1, FXYD3, G3BP1, GAD1, GPX2, GSTM3, HMGCS1,
HPGD, HPRT1, HSPB8, ID4, IDI1, IFIT1, IGFBP3, IGFBP4, IGFBP5, IGL, JCHAIN, KAZN, KCNJ16, KIF20A, KRT13, KRT4, KRT5, LGALS3BP, LOXL1, LY6D, MAGED1, MATN2, MCAM, MMP12, MSMO1,
MYL9, NEDD9, NFKBIA, NRIP1, NTS, P3H2, P4HA1, P4HA2, PAX8, PCOLCE2, PCP4, PDZK1, PGK1, PGM1, PI3, PIK3R1, PLCB4, PLOD2, PLPP3, PNP, PPFIA4, PPIC, PRAME, PRKCA, PRSS23,
PTGDS, RBPMS, RCAN1, RNASET2, RPS4Y1, S100A2, S100A7, S100A8, S100A9, S100P, SC5D, SCUBE2, SDHD, SLC26A2, SLC2A1, SPRR1A, SQLE, STC2, SYNM, TACSTD2, TCTN1, TFAP2C, TFF3, TLE4, TMEM47,
TOX3, TPD52L1, TRIM29, UQCRC2, ZIC1
